Organism: Homo sapiens
Source: Enrichr library LINCS L1000 Chem Pert
Set type: genes differentially expressed after treatment with a drug or compound
Resource: https://clue.io/

Up-regulated or higher (39):
ADAMTS8, ADSL, ALDH6A1, AMACR, ARHGAP33, BAHCC1, BHMT, CAV2, CD68, COCH, CTTN, ECI2, EN1, FAM234B, FBLN2, FERMT2, FKBP1A, GABRR2, GH1, IPO7, ITGBL1, ITPKC, LGR4, LMX1B, LOX,
MARF1, MBNL1, PGRMC1, PRR16, QKI, SNTB2, TCF20, TSR3, ZNF79, ZNHIT6, ZSCAN12, ZSCAN16, ZYX, ZZEF1

Down-regulated or lower (124):
AAGAB ABL1 ADAMTS8 ADGRB1 ADM ADRA1A AKR1C3 AMOT ANK1 ANKRD12 APBB2 APOE ARID5B ASGR1 ASPHD1 ATF5 ATP2A2 ATP7A AVIL BAHD1 BAX BBLN BBS4 BECN1 BNC2
BUB1 C14orf93 C6orf47 C6orf62 CACYBP CADM3 CALM1 CAPRIN2 CARD10 CASKIN2 CBLL1 CCHCR1 CCL18 CCL5 CCT8L2 CD40 CD47 CD81 CDC14A CDK1 CDK2 CEP68 CHIC2 CHN2 CLN3
COASY COPS8 CR2 CRB1 CRBN DNAJC9 DPM2 DSN1 ELAVL4 EMX1 EP300 EVA1B FAM163A FAM53C FBXL5 FCAR FLAD1 FUBP1 GATA2 GLOD4 GNA11 GNG5 GRB10 GRN GTF2I
GYS1 HAGH HK2 HOXA5 ICAM3 IFT81 IL16 IL6ST INVS JADE2 KIR3DX1 KLHL21 KPNA3 MERTK MISP MNAT1 NFE2L2 NOC2L NOL3 PGRMC1 PIGB PLS1 PMM2 PSMD2 PTK2B
RAI14 RASGRF1 RASGRP2 RETREG2 RPL39L SCAND1 SHTN1 SKIC2 SLC25A14 SLC35F6 SNHG32 SYNGR3 TADA3 TBP TMEM231 TMEM243 TMEM258 TNFRSF21 TPD52L2 TUBB6 USP14 WDR83OS ZDHHC6 ZNF586

Set: CPC014 PHH 24H-BRD-K39944607-10.0
